Organism: Homo sapiens
Source: Enrichr library Sciplex Drug Perturbation Signatures 2025
Set type: genes differentially expressed after treatment with a drug or compound
Resource: https://jaspar.elixir.no/

Up-regulated or higher (496):
PHKA2 CENPP FRMD3 MYADM RDH13 USP48 BRIP1 RBM26 FCHSD2 HNRNPH1 TMEM131L MEF2C H2AC6 SEC62 MSH2 UBE2N MAP3K4 AKAP10 RILPL1 BBS9 WNT5B SYNCRIP RAD51B TRA2A RAB23
ZSWIM6 HSPG2 MFSD8 BZW2 SFTPA2 ANK1 PRC1 LIN54 SNX9 LGR4 STK17B NSD3 SUPT3H LARP1 NT5C3A DENND5A EIF4E ST8SIA6 BCR SMIM44 BRIX1 TMCO1 NEBL HDAC4 TBPL1
RFX3 SLC25A17 LYN CELF2 MED27 EXOC3L2 RAB11FIP3 TRAM2 OSBPL3 GLS2 LRPPRC NFATC2IP PMPCA VRK1 FAM193A INTS6 RERE YAF2 DYNC2I1 NUBPL COQ5 BAZ1B RSF1 PTPN7 MAP3K2
RAPGEF2 SPC25 DPP9 MAP3K3 TWSG1 UBE4B PPP4R3A USP20 KDM1A KCNK1 IGF2BP3 UBE2D2 NLRP1 RFX7 CDH12 DNAJC7 PLCD1 R3HDM1 RPS6KA3 GATAD2B PIK3C2A TSEN2 LRBA SNX25 MTDH
SMAP2 ANGPT1 PPP2CB SMG6 AK1 URI1 NFATC3 RBMX CIZ1 CAMTA1 ZNF789 SF3B3 MLLT10 SPATS2L PRR16 EIF2A LMNA PSMB4 RAP1B UBAC1 ADAM10 ADGRB3 DARS1 SEM1 NUDT21
NUP153 LRCH3 WAPL YTHDF2 PPP1CB ATXN7L1 BMPR2 MAP4K5 VIRMA DYNC1H1 QSER1 ATP6V0A1 MYO19 PIGU WDR33 DMD NRDE2 PIP5K1A KHDRBS1 HM13 PPP6R3 INTS4 SSH2 CAB39 SLC37A3
NFX1 GALNT10 ANKFY1 RNF26 CMC2 DNAJC1 ARHGEF2 RRP7A STEAP1B UBN1 CDKAL1 CCNB1 ASH1L SCLT1 ELAPOR2 GDI2 UBN2 CCNF ST6GAL1 UBE2G2 CAPN15 ANTXR2 PSMD14 SLC7A11 QKI
NEMF CSPP1 MTHFD1L PRKRIP1 VCL LARP4B PTPRJ LARP1B XPO4 EIF4A1 ZNF638 FBXO22 TRIM44 EIF4G3 ATRX KDM5B SLC25A33 LIN28B CAPN1 CHUK ARHGAP11B MRPS15 FDFT1 ZNF609 STRIP2
YWHAZ LIMK2 SMC6 PPP3CC CHD8 USP34 TRAK1 HP1BP3 TUBD1 EIF2B3 RIPK1 SUPT5H GNGT1 STAU1 TANGO2 ITFG1 SLC25A13 ABCC1 SMARCC1 TACC1 FANCA ZNF804B OLA1 CHAF1A PTPRS
JPT1 WDR59 LAMA5 SH2B3 XRRA1 POLR3E TYW1B PRKCB SLC25A16 PCMT1 P2RX1 VPS13D HINT1 ZNFX1 SLC9D1 WWOX TMEM273 CFDP1 NSD2 ZNF280B UBE2G1 ZNF394 SNX1 TMEM184B TFRC
SPRED2 MRTFA VMP1 BCLAF1 CNST EDARADD COG5 UBE2E1 RAB1A USP33 SELENOF PTPRC PRMT7 SEPTIN6 ROBO2 HPCAL1 NCOR1 TMEM165 GALNT5 MAP3K5 RSRC1 NR6A1 RNF115 NUP98 FAM185A
TTC19 TP53BP1 SPATS2 NEK7 GPBP1L1 AIG1 EIF2S3 HELZ PLIN3 G2E3 FYCO1 GCDH HAUS2 EZH2 SLC44A5 STK38 ZRANB2 TENT2 NT5DC3 AKT2 IBTK RCOR3 ECPAS PPP1R12B AGO3
LYPLA1 RPS6KC1 SON DDB1 KDM6A PCDH9 ZDHHC14 THOC1 XPR1 RORA ANK3 IGFBP4 ERCC3 CHCHD3 SRSF10 KCNQ5 BLTP2 ZNF121 VPS13B PDSS1 THOC2 ATP1B3 DCUN1D4 WDR62 SLC16A1
TXNRD1 TNFRSF1B EZR COP1 SEPTIN11 ACIN1 TNFRSF10A TBC1D5 PTK2 GNB1 TRIM25 DCLRE1C VDAC2 CENPE SCAF8 GTF3C3 TPD52L1 PPM1B GPR107 ASCC1 ARHGAP6 ARHGAP21 KIF18A FANCC PLEKHA2
CCDC137 OSBPL9 ARL15 TMEM245 POLR2A TVP23B SLC31A1 ZNF644 ATAD3B MARCHF1 ACAA1 UBE2R2 NUCKS1 TTC27 ARHGAP24 ANKRD28 SETD2 TRAP1 MRPL13 IP6K1 TEX10 PTGES3 CCNT2 ODF2 RNF19A
INVS SEPTIN9 ORC4 PKIB KDM5C TUFM RFX2 RABEP1 TAPT1 RNPS1 MBTPS2 DIAPH1 SORBS1 DDI2 SCMH1 PARG ELF2 MICAL3 SEC11A SCN9A TRPS1 WDR43 MEGF9 UBR1 TTC28
TMED5 NARS2 KTN1 HSPA4 BCL2L13 MAML2 RAI14 TMEM182 EXTL2 DFFA EWSR1 ABL1 LATS1 FAM135A CEP85L SLC35G2 GLYR1 RPL23A THUMPD2 XXYLT1 CEMIP2 AP2A1 LYRM4 WWC2 ZC3H14
RPS6KA5 HIP1 MEIOB CPED1 SLC2A13 USP6NL ELF4 FLNC DNAJB6 TBL1X PUS7 NAA15 SAMD1 SPC24 MED15 ERI1 NUP210 TRNAU1AP POU2F1 COMT CTTN DDX39B RPL14 CDC42BPA CBL
DOT1L GSDMB LTN1 TRIM27 KLHDC10 GTF2H3 E2F3 UBR3 HMGCS1 FNDC3B VWA8 PPARGC1B LDLR CMC1 USP8 CPEB4 SEC24C SUSD1 CPEB1 G3BP1 THADA MAPK1 TULP4 PIKFYVE ATAD2
IKBKB SMG7 FBXL20 ABHD12 PHF3 RPS9 RAB27B ZZZ3 ZCCHC7 AHCTF1 DHX34 NSRP1 TDG TBC1D23 DYRK1A TSPAN5 ATP6V1D RBM4 GSE1 ANKRD17 KYAT1

Down-regulated or lower (499):
PLCL1, SYNGR2, SEC16A, CR1L, REV3L, SLAIN2, TUBB, CSDE1, MARCHF3, BHLHE40, TTI1, PARN, ARID3A, KANSL1, MED13L, TOP1, CBFA2T2, CDC45, MTPN, PHTF1, PABPC1, ACAD10, ARFGEF2, ELOVL5, ASL,
FUCA2, TAOK3, PCCA, PRKCA, DSG2, ICE2, ABCA7, LAMP2, CCDC47, ARL8B, EIF3I, CSNK1G3, PRMT5, MDN1, STXBP5, SCD, MLEC, VPS72, GART, IQGAP1, EPS15, FAM20B, F8, CCNI, FKBP8,
VIM, IARS1, ZKSCAN1, MTREX, VPS13C, RPL28, MVD, SETD5, USP32, SNX3, UBE3C, SAMD4A, KIDINS220, SPAG9, PSME4, HECTD4, BCAT1, POLE2, CAP1, DNPEP, HSPA5, NR3C1, SRRM1, SMARCA4, PRKDC,
DENND1A, CANX, CRKL, GALNTL6, MPHOSPH10, PTP4A2, GAPVD1, GMPR, PRMT3, EMC3, PPP1R12A, ITCH, PACRGL, GALNT15, CCNY, LRIF1, MDH2, RPS8, FANCD2, PIP4K2A, CDK12, UBR4, EML4, LSG1, PHTF2,
TRAPPC9, FOXJ3, TGFBR3, FLOT1, AAK1, KRT19, RPL7A, TCERG1, FCHO2, DROSHA, BST2, CREB3L2, FGF13, VPS35, RPL19, LRP5, SNX29, METAP1, SNX14, CALN1, FAM178B, YWHAE, HSP90B1, TCP1, THEM4,
TOMM20, RAPGEF1, CERS6, TRAPPC8, KIF20B, NBAS, TMSB10, SUGP2, HADHA, ZFAND3, SERINC3, ATIC, TUT7, DIP2B, IGBP1, RANBP1, PKM, CALR, TIAM2, MTG2, CAMSAP1, ALG13, IGF2R, MSI2, FNBP1,
ZNF292, CERT1, POM121C, GALK2, DAPK1, NRF1, ALDH1A2, CLTC, RPL27A, PALS2, GOSR1, ZFPM2, TMEM41B, EXOC1, AOPEP, GPC5, ACADM, PPIB, PNPLA8, PI4KB, KIAA0319L, BTBD1, DCAKD, ASXL2, IGF2BP1,
RPL35A, AMMECR1, CTNNA1, XRCC4, BSG, DICER1, RPS3, WRN, MTR, NIBAN1, BICRAL, SLC2A3, PRPF40A, LPIN1, SEC13, NFIA, RPLP0, CMC4, SLC19A1, AFG3L2, KMT2A, FTO, RPS18, MYO1D, SMIM8,
GGT7, RPL39, RBM15, ZBTB20, CAPZB, ATP2A2, ERGIC1, NVL, PARK7, ERC1, MARF1, EGLN3, ABHD2, DDX56, KIF2C, RPN2, RIC8B, ELP6, SPPL2B, TGOLN2, SF3B2, BRD4, HMGCR, ENOSF1, NUP214,
ANKRD12, ATP2A3, ANKRD11, BBX, BSDC1, ENO1, TUBB4B, SHLD1, MACF1, DHCR24, EXOC4, BRCA2, MASTL, CTSD, ATP5F1E, RPL7L1, ADNP, TIMP1, MED13, ARCN1, AKAP9, SSR1, JMJD1C, MAP1B, SZRD1,
MRPS35, H3-3B, WASF2, VCP, SOX6, CDC14A, SRBD1, RCC1, N4BP2L2, FAM13A, ABCB7, FLNA, TFR2, AZIN1, BPTF, PLBD2, ANP32B, HSPA8, SLC20A2, GAB2, MCF2L2, PHLPP1, SLIRP, JARID2, RPS5,
CFH, TM7SF3, FOXO3, FRRS1, TOX4, MUSK, LMBR1, MGAT5, SORT1, SPTLC2, RPLP1, CLIC1, EIF4B, CSTPP1, IPO7, RPTOR, PSMB1, CTDSPL2, KPNA6, RNF41, RTF2, PUM2, QRICH1, DNA2, ARHGAP35,
FAF1, COG8, TBCE, SSR4, GCFC2, RPS2, NCOA2, RPL30, RHOT1, ARHGEF12, STAG2, MLXIP, SPATA17, RBM20, WDR27, PHKB, EIF4G1, PTPRB, NDRG1, ESCO1, PARP4, HNRNPU, TCF7L2, RPS4X, TSC22D2,
IQGAP2, VDAC1, SLC9A1, HBG2, CLASP2, AP2M1, MTMR3, SRRM2, RSL24D1, TOMM70, CTSC, CS, SNAP23, GK5, DNASE1, TAF1, MBD5, CXXC5, RYBP, CNTNAP2, NLN, ACAP2, GYPE, ASPM, HNRNPF,
FBXO11, NMNAT1, MTHFR, KLF6, CHCHD2, ETFA, NASP, GPATCH8, CCNT1, REDIC1, RUNX1, TOP2B, FTL, RPSA, CSNK2A2, ARL5A, SGMS1, BCAS3, CRPPA, RPL23, NUMB, EPRS1, AMBRA1, SLC43A3, NEK1,
KLHDC4, JAK1, FAF2, RAB11FIP1, SEMA3C, RPL8, H4C8, SPTBN1, P4HB, PDS5B, FHIT, RCL1, MTCL2, CDR2, PITPNA, RPLP2, KRT8, KDM5A, EXT1, EPB41, PSMB7, ELP4, CBX5, NGLY1, RAB14,
PRRC2C, ATP8B2, TAF8, SET, ERMP1, AFDN, SEC63, HSP90AA1, COA1, LRRC8B, LRIG1, TTC7B, TOR1AIP2, NUDT3, UGGT2, MARK3, ACTN4, IGF1R, EEF2, AGO2, USP47, PPP2R5C, ATP5F1B, FDPS, H3C4,
NSMCE2, CEP290, GTF2H1, PANK3, KMT2C, CEP350, TRPM7, BAZ1A, GOLGB1, ZMIZ1, TMBIM6, PPARD, KDM2A, KNTC1, SAMSN1, PAAF1, UBL4A, CDK17, MICAL2, TPR, HBS1L, PPIG, VPS45, HSP90AB1, HMGA1,
SACK1A, GTF3C2, TPI1, AGFG1, RPS11, CENPF, HS2ST1, RC3H1, AGAP1, COPB1, CMTM4, RNF216, RPL38, NUP62, CASK, APOE, ARG2, RHAG, TPM3, RPL31, MAST2, LOC112694756, GAPDH, KIF1B, AFG2A,
TRPC4AP, DHX36, TMC6, ANKRD10, ATG2B, URB1, SORCS1, CDYL, ZNF217, KANTR, MSN, VAPA, GPAT3, MKLN1, SNRNP40, SRPRA, SLC39A10, TXNIP, CCDC88A, UBR5, HBG1, ACTR3, FN1, ESYT1

Gene list: K562 PCI-34051 100NM 24H
